Organism: Homo sapiens
Source: Enrichr library RNAseq Automatic GEO Signatures Human
Set type: genes differentially expressed between conditions of a GEO RNA-seq study

Up-regulated or higher (250):
ABCA1, AC004057.1, AC027612.1, AC073072.7, AC092066.6, ACSS3, ACTB, ACVRL1, ADAM19, ADM, AL513523.1, AL513523.2, ANKRD13B, ANPEP, ANXA2, AP1S1, AQP9, ASGR2, ATP6V0A1, ATP6V0B, ATP6V0D1, B3GNT8, BCL3, BTK, C3AR1,
CANT1, CAVIN3, CCR2, CD14, CD163, CD180, CD36, CD84, CDKN2B, CKAP4, CLEC3B, CLIC4, CLPB, CLVS1, CMB9-22P13.1, COL7A1, CORO1C, CPE, CR1, CREB5, CREG1, CRYBG1, CTAGE8, CTSA, CTSB,
CTSD, CTSZ, CYP1B1, CYSTM1, DLG4, DNASE1L2, DOK3, DYSF, ELANE, ELL2, EMILIN1, F2RL1, F5, FAM20A, FAM20C, FAM89A, FCGR1A, FLT3, FOLR3, FPR1, FPR2, FSTL3, FUT7, GAS6, GASK1B,
GMPPA, GRB10, GRHPR, GS1-184P14.2, GSR, GYG1, HADHB, HCFC1R1, HK3, HNMT, HORMAD1, HRH2, HSD17B4, HSF4, HTRA1, ICAM4, ICAM5, IDH1, IFNGR2, IGFBP2, IGHA2, IL1RN, IMPA2, IMPDH1, IRAG1,
ITGA7, JAK3, JOSD2, KCNG2, KCNN4, KLF16, KPTN, LGALS1, LILRA2, LILRA3, LILRB4, LMO2, LPAR2, LRFN4, LTA4H, LY96, MAFB, MAFG, MAP1S, MARCHF1, MCEMP1, MEGF9, METTL9, MGST1, MGST3,
MILR1, MMP25, MRPL23, MS4A4A, MTARC2, MTF1, MUC1, NACC2, NCF4, NDST2, NDUFB3, NFE2, NHLH1, NLRC4, NOL3, NOP10, NPFF, NT5DC2, NTSR1, NUDT19P5, OR7E38P, PAPSS1, PC, PDE6H, PDK4,
PDLIM7, PERM1, PES1, PES1P2, PGD, PKM, PLA2G4A, PLBD1, PLEKHN1, PLIN2, PRUNE2, PTDSS2, PTPRO, PUDP, PYGL, RAB13, RAC1, RDX, REEP4, RETN, RNASE1, RNASE2, RNASE3, RNASE6, RNF24,
RP11-211G3.2, RP11-295K3.1, RP11-397E7.4, RP11-49K24.6, RP11-501M7.1, RP11-597D13.7, RP11-713H12.1, RP11-758N13.3, RP11-927P21.7, RPA4, RPH3A, RPL32P29, RPS26, RPS26P15, RPS26P28, RPS26P6, S100A10, S100A11, S100A12, S100A8, S100A9, SAPCD2, SBNO2, SERINC2, SH2B2,
SH2D4A, SIAE, SIGLEC16, SIL1, SIRPA, SIRPD, SKAP2, SLC5A11, SMAD1, SND1, SOCS3, SPR, SQOR, ST14, ST3GAL6, STAB1, STEAP3, STXBP2, TBC1D2, TCIRG1, TDRD9, TEX261, THA1P, TIMP1, TMEM144,
TMEM150B, TMT1B, TMTC1, TNNT1, TP53I3, TRAF7, TRIM7, TROAP, TSPAN33, TSPO, TUBB6, UBTD1, UNC5A, UQCRH, VCAN, VDR, VMP1, VWA5A, WASF1, YIF1B, YWHAE, YWHAG, ZBTB7B, ZGLP1, ZNRF1

Down-regulated or lower (250):
ABCB1, ABHD17A, AC007906.1, AC026150.6, ACOT1, ADAMTS1, ADGRB2, ADGRG5, AGL, AKAP5, AKAP7, AKR1C3, ALDOC, AMDHD2, ANKRA2, ARHGEF25, ARK2C, ARVCF, ASCL2, ATM, B3GNT7, BBS4, BLOC1S5-TXNDC5, BNC2, BOK,
C10orf143, C19orf84, C1orf174, C1QTNF9B, C4orf17, CACNA2D2, CARD11, CARINH, CARNS1, CCDC28B, CCDC57, CCNB3, CCNJL, CD160, CD226, CD247, CDC42BPG, CENPC, CEP126, CFAP410, CIMAP2, CLEC4F, CLIC3, CLLU1-AS1, CLYBL,
COL13A1, COPZ2, CTD-3092A11.1, CXCR1, CXCR2, CXorf65, DDI1, DDX60, DGKK, DHRS3, DLG5, DNAI4, DOK6, EFHC2, ENPP4, ENPP5, ERBB2, ESCO1, FAM169A, FAM86JP, FAM8A1, FASLG, FAT4, FBXW4P1, FCGBP,
FEZ1, FGFBP3, FMNL3, GBP4, GCC2, GNAL, GNPTAB, GOLGA8N, GOLGA8O, GPRC5B, GTF2H2B, GZMM, H2AZP6, HENMT1, HEY2, HMCES, HNRNPA1L2, HOPX, HSD17B7P2, HSPD1P11, IFIT1, IFIT2, IKZF2, IL18BP, IL19,
IL2RB, JAK1, KIR2DL3, KIR2DP1, KLHL3, KLRC4-KLRK1, KLRF1, KRT81, KRT86, LDB2, LGALS9B, LGALS9C, LIM2, LINGO2, LLGL2, MAPRE2, MATK, MBLAC2, MIB2, MKRN5P, MLC1, MLLT6, MMP23B, MTERF2, NCAM1,
NCR1, NECTIN4, NIPA2P4, NMUR1, NSFP1, NUTM2B, OSBPL5, PAFAH2, PAK5, PDGFRB, PDZD4, PHEX, PHLDB2, PHYHD1, PNMA3, PODN, POLI, PPP1R9A, PRKACB, PRSS23, PRSS33, PTCH1, PTGDR, PTPRR, RAB37,
RASSF5, RBFOX2, RBM43, RGL4, RGS3, RHEBL1, RHOBTB3, RP1-153P14.3, RP1-164L12.1, RP1-309K20.6, RP11-124L9.1, RP11-1264N5.1, RP11-182I10.2, RP11-23J9.7, RP11-277P12.6, RP11-409K20.7, RP11-452D12.1, RP11-454L9.2, RP11-561B11.2, RP11-632K20.2, RP11-632K20.6, RP11-705C15.2, RP11-834C11.7, RPAP3, RPL32P1,
RTKN, RTTN, S1PR5, SETMAR, SH2D1A, SH2D1B, SIGLEC17P, SLC1A7, SLC25A45, SLC38A4, SLFN13, SMAD4, SMKR1, SNRK, SNRPCP3, SPON2, ST3GAL4, STK26, STXBP6, SUN2, TAP2, TASP1, TBC1D31, TBX21, TENM1,
TFAP2E, TGFBR1, TRDC, TRGV4, TRGV5P, TRGV9, TSPOAP1, TTC12, TTC38, USP18, VIPR2, WHAMM, WHAMMP3, XCL2, ZAP70, ZBTB7C, ZC3H6, ZDHHC22, ZMAT4, ZNF136, ZNF160, ZNF204P, ZNF266, ZNF276, ZNF286A,
ZNF43, ZNF44, ZNF461, ZNF493, ZNF528, ZNF569, ZNF582, ZNF595, ZNF600, ZNF618, ZNF649, ZNF677, ZNF678, ZNF708, ZNF718, ZNF721, ZNF737, ZNF781, ZNF808, ZNF83, ZNF876P, ZNF880, ZNF890P, ZNF91, ZSCAN26

Gene set: Roadmap Single-Cell Classification Trauma GSE162806 1
Study: GSE162806
